CRCGN013_HEPG2_24H:K17
Homo sapiens, Harmonizome dataset Carcinogenome Chemical Perturbation Carcinogenicity Signatures

DMBA 2.48 um perturbation at 24 h in HEPG2 (Carcinogenome)

Set type: small molecule perturbation
Association: gene-small molecule perturbation associations by differential expression of gene following small molecule perturbation
Measurement: gene expression by L1000 assay

Increased expression (44):
- CDPF1 (cysteine rich DPF motif domain containing 1)
- UBQLN2 (ubiquilin 2)
- MAP3K4 (mitogen-activated protein kinase kinase kinase 4)
- GPER1 (G protein-coupled estrogen receptor 1)
- ABCC5 (ATP binding cassette subfamily C member 5)
- DYRK3 (dual specificity tyrosine phosphorylation regulated kinase 3)
- CNPY3 (canopy FGF signaling regulator 3)
- AMDHD2 (amidohydrolase domain containing 2)
- PPARG (peroxisome proliferator activated receptor gamma)
- CCDC92 (coiled-coil domain containing 92)
- TBP (TATA-box binding protein)
- ANO1 (anoctamin 1)
- E2F2 (E2F transcription factor 2)
- RPP38 (ribonuclease P/MRP subunit p38)
- CYCS (cytochrome c, somatic)
- HSPA1A (heat shock protein family A (Hsp70) member 1A)
- ST3GAL5 (ST3 beta-galactoside alpha-2,3-sialyltransferase 5)
- ABHD4 (abhydrolase domain containing 4, N-acyl phospholipase B)
- ABCB6 (ATP binding cassette subfamily B member 6 (LAN blood group))
- KCNK1 (potassium two pore domain channel subfamily K member 1)
- CCL2 (C-C motif chemokine ligand 2)
- DDB2 (damage specific DNA binding protein 2)
- MAMLD1 (mastermind like domain containing 1)
- HLA-DRA (major histocompatibility complex, class II, DR alpha)
- PSMB8 (proteasome 20S subunit beta 8)
- RPS6KA1 (ribosomal protein S6 kinase A1)
- TUBB6 (tubulin beta 6 class V)
- RNF34 (ring finger protein 34)
- TXNRD1 (thioredoxin reductase 1)
- PRKCH (protein kinase C eta)
- MAPKAPK5 (MAPK activated protein kinase 5)
- CNIH3 (cornichon family AMPA receptor auxiliary protein 3)
- ADAT1 (adenosine deaminase tRNA specific 1)
- FOSL1 (FOS like 1, AP-1 transcription factor subunit)
- GPX7 (glutathione peroxidase 7)
- ODF2 (outer dense fiber of sperm tails 2)
- LRP10 (LDL receptor related protein 10)
- PRKCD (protein kinase C delta)
- TSPAN14 (tetraspanin 14)
- KLF2 (KLF transcription factor 2)
- LOC124907090 (ankyrin repeat domain-containing protein SOWAHC-like)
- CHPT1 (choline phosphotransferase 1)
- NPPB (natriuretic peptide B)
- TSPAN6 (tetraspanin 6)

Decreased expression (38):
- CCNB1 (cyclin B1)
- CCNB2 (cyclin B2)
- HMG20B (high mobility group 20B)
- SLC7A5 (solute carrier family 7 member 5)
- PCK2 (phosphoenolpyruvate carboxykinase 2, mitochondrial)
- CRELD2 (CRELD disulfide isomerase 2)
- LSM5 (LSM5 homolog, U6 small nuclear RNA and mRNA degradation associated)
- EDN1 (endothelin 1)
- CTSD (cathepsin D)
- MAP7 (microtubule associated protein 7)
- PTPRK (protein tyrosine phosphatase receptor type K)
- PECR (peroxisomal trans-2-enoyl-CoA reductase)
- PCNA (proliferating cell nuclear antigen)
- ZNF586 (zinc finger protein 586)
- LDHD (lactate dehydrogenase D)
- IARS2 (isoleucyl-tRNA synthetase 2, mitochondrial)
- DNTTIP2 (deoxynucleotidyltransferase terminal interacting protein 2)
- EXT1 (exostosin glycosyltransferase 1)
- DNAJB6 (DnaJ heat shock protein family (Hsp40) member B6)
- MSRA (methionine sulfoxide reductase A)
- ADI1 (acireductone dioxygenase 1)
- UGDH (UDP-glucose 6-dehydrogenase)
- PSRC1 (proline and serine rich coiled-coil 1)
- TLCD3A (TLC domain containing 3A)
- NT5DC2 (5'-nucleotidase domain containing 2)
- FHL2 (four and a half LIM domains 2)
- NR2F6 (nuclear receptor subfamily 2 group F member 6)
- FKBP4 (FKBP prolyl isomerase 4)
- KDM3A (lysine demethylase 3A)
- AZGP1 (alpha-2-glycoprotein 1, zinc-binding)
- SNX11 (sorting nexin 11)
- CCDC86 (coiled-coil domain containing 86)
- HERPUD1 (homocysteine inducible ER protein with ubiquitin like domain 1)
- ZMIZ1 (zinc finger MIZ-type containing 1)
- TENT4A (terminal nucleotidyltransferase 4A)
- IFNAR1 (interferon alpha and beta receptor subunit 1)
- KCNK5 (potassium two pore domain channel subfamily K member 5)
- DENND1B (DENN domain containing 1B)
